Organism: Homo sapiens
Source: Enrichr library RummaGEO DrugPerturbations 2025
Set type: genes differentially expressed after treatment with a drug or compound
Resource: https://rummageo.com/

Up-regulated or higher (1735):
A1BG, AARS1, ABCA13, ABCB7, ABCC3, ABCD4, ABLIM1, ACACA, ACAD11, ACAP2, ACBD3, ACOX1, ACP6, ACSL3, ACTL6A, ACVR1B, ADAM17, ADAM19, ADAM23, ADAMTS15, ADAMTS4, ADAMTSL1, ADARB1, ADD2, ADGRE5,
ADGRG1, ADGRL1, ADGRL3, ADGRV1, ADH5, AFDN, AFF2, AFF4, AGAP1, AGAP2, AGO1, AGPAT4, AGPAT5, AGPS, AHCYL1, AHNAK2, AIF1L, AK3, AKAP9, AKIRIN2, AKNA, AKR1B1, AKR1C1, AKR1C2, AKR1C3,
ALDH1A3, ALDH7A1, ALPK1, AMOT, ANGPT1, ANK2, ANKRA2, ANKRD27, ANXA1, ANXA2, ANXA4, ANXA5, AP1AR, AP1S2, APBA2, APOOL, APP, APPL1, ARAP3, ARFGAP2, ARFGEF1, ARHGAP12, ARHGAP26, ARHGAP5, ARHGEF2,
ARHGEF3, ARIH1, ARL16, ARL4A, ARL4C, ARL6IP5, ARRDC3, ARRDC4, ARSG, ARSK, ASAP2, ASB1, ASNS, ASS1, ATF6, ATF7IP, ATG10, ATG16L1, ATP11C, ATP1A4, ATP2B1, ATP5F1B, ATP5F1E, ATP5MJ, ATP5PB,
ATP6AP2, ATRAID, ATRX, AUTS2, AVL9, AZGP1, AZIN1, AZIN2, B3GALNT2, B3GALT4, B3GNT5, B4GALNT4, B4GALT5, BACE2, BACH2, BCAR3, BCAT1, BCHE, BCL11A, BCL2L11, BDH1, BHLHE40, BICD1, BLMH, BLOC1S6,
BLVRA, BLVRB, BMP6, BMPR1B, BRAT1, BRD4, BRF2, BRINP3, BRWD1, BRWD3, BST2, BTBD1, BTBD3, BTC, BTG1, BTN3A3, BZW2, C12orf76, C15orf61, C19orf12, C1GALT1, C1QBP, C21orf91, C5orf46, C8orf76,
CA13, CACHD1, CACNA2D1, CACNG4, CADM1, CADM2, CADPS, CAMK2D, CAMK2N1, CAMLG, CANX, CARS1, CAVIN2, CBR4, CBX3, CBX4, CCDC112, CCDC160, CCDC28A, CCDC88C, CCDC90B, CCNB1IP1, CCNDBP1, CCNG1, CCNG2,
CCNI, CCNL1, CCPG1, CCZ1B, CD109, CD164, CD24, CD274, CD44, CD9, CD99, CDC37L1, CDC42EP3, CDC42EP4, CDC42SE2, CDC50A, CDCA7L, CDH11, CDH15, CDH19, CDH4, CDK14, CDK2AP1, CDK5RAP3, CDKN1C,
CDON, CDYL, CEACAM19, CEBPG, CELF2, CEND1, CENPA, CEP120, CEP152, CEP20, CERS1, CERS4, CETN3, CFAP263, CFAP298, CFAP73, CFH, CFI, CHCHD2, CHCHD3, CHD1, CHD3, CHD4, CHDH, CHLSN,
CHMP2A, CHN1, CHRM3, CHRNA9, CHST1, CHST11, CHST12, CHST2, CHST3, CHURC1, CIAO2A, CKAP5, CKB, CLCN3, CLEC18A, CLEC1B, CLINT1, CLIP1, CLIP4, CLK3, CLPX, CLYBL, CMTM3, CMTM4, CNBP,
CNIH1, CNIH3, CNKSR2, CNKSR3, CNN3, COA1, COG3, COL11A1, COL14A1, COL17A1, COL19A1, COL27A1, COLGALT1, COLGALT2, COMTD1, COPS2, COPS8, COPS9, CORIN, CORO1A, COX10, COX19, COX5A, COX5B, COX6B1,
COX6B2, COX6C, COX7A2L, COX7B, COX7C, COXFA4, CPA6, CPNE3, CPSF2, CPT1A, CREB5, CRIP2, CRTAP, CRTC3, CRYAB, CRYBG1, CRYL1, CRYZL1, CSAG1, CSAG2, CSAG3, CSNK1A1, CSNK1G1, CSRP2, CSTA,
CTBS, CTDSPL2, CTNNA1, CTNND2, CTSB, CTSL, CUX1, CWC27, CX3CL1, CXADR, CXCL3, CXXC1, CXXC4, CYCS, CYFIP2, CYRIA, CYRIB, CYSTM1, CYTH3, DAAM1, DACH1, DACT1, DAPK2, DBNDD1, DCAF13,
DCAF7, DCBLD1, DCLK1, DCP2, DCPS, DCUN1D1, DCUN1D5, DDIT3, DDIT4, DDOST, DDR1, DDX3Y, DECR1, DEMA1, DEPP1, DGKD, DGLUCY, DHRS2, DHRS3, DHRS7, DHRSX, DHX40, DIO2, DIP2B, DIP2C,
DIXDC1, DLG1, DLGAP1, DLGAP3, DMAC1, DNAAF19, DNAAF5, DNAJB14, DNAJC12, DNAJC18, DNAJC19, DNAJC24, DNASE2, DOCK6, DOK6, DPH5, DPYD, DPYSL2, DPYSL3, DRC9, DSCAM, DTD1, DTNA, DTWD2, DUSP16,
DUSP8, DUT, DYNC1H1, DYNC1I1, DYNLT2B, DYNLT3, EAPP, ECE1, EEF1A1, EEF1AKMT2, EEF1B2, EEF2, EEIG1, EFEMP1, EFNB3, EFR3A, EGF, EGR2, EID1, EIF1, EIF1AY, EIF2AK1, EIF2B1, EIF2B5, EIF2S3,
EIF3B, EIF3E, EIF3H, EIF3J, EIF3K, EIF3M, EIF4A2, EIF4B, EIF4EBP1, EIF4H, EIF5, ELAVL2, ELFN1, ELMOD1, ELMOD2, ELOVL5, ELOVL6, EMC10, EMP1, ENDOD1, ENY2, EPB41L2, EPB41L3, EPDR1, EPHA3,
EPHA4, EPHB3, EPRS1, EPS15, ERAP2, ERBIN, ERC2, ERH, ERICH2, ERMP1, ERN1, ERP29, ERRFI1, ESD, ESRRG, ETFA, ETV5, EXT2, EXTL1, EXTL3, EZH2, EZR, F11R, F2R, FABP6,
FABP7, FAM131B, FAM13C, FAM162A, FAM169A, FAM174A, FAM43A, FAM53B, FAM8A1, FAN1, FANCF, FBRSL1, FBXO16, FBXO17, FBXO22, FBXO32, FBXO45, FBXW7, FCHSD1, FER1L6, FERMT1, FEZ2, FGF13, FGF18, FGF5,
FGFR3, FGFRL1, FIBCD1, FIP1L1, FKBP14, FKBP3, FKBP9, FLNB, FLOT1, FLRT1, FLRT2, FLRT3, FMC1-LUC7L2, FMNL2, FMNL3, FNBP1L, FNBP4, FNDC3A, FNDC3B, FNDC4, FOXC1, FOXF2, FOXG1, FOXK1, FOXK2,
FOXN2, FOXN3, FOXO1, FOXO3, FOXO3B, FOXP1, FRA10AC1, FRAS1, FRMD3, FRMD5, FSBP, FTL, FURIN, FUT8, FXR1, FYTTD1, FZD5, FZD6, FZD9, G2E3, GALM, GALNT6, GALNTL6, GAP43, GAR1,
GARS1, GART, GAS7, GASK1B, GATA3, GATAD1, GATM, GBP5, GCLC, GCNT2, GCSH, GDAP1, GDF15, GFAP, GFOD1, GFPT1, GFRA1, GGCT, GID8, GIGYF2, GLDC, GLI1, GLI3, GLOD4, GLYAT,
GNAI1, GNAS, GNB4, GNG7, GNL3, GNPDA1, GOLGA8B, GOLIM4, GOLM2, GOPC, GPAT3, GPBP1, GPBP1L1, GPC4, GPC6, GPCPD1, GPD2, GPM6A, GPM6B, GPN1, GPR173, GPRC5B, GPT2, GRAMD4, GRB10,
GRK3, GRPEL2, GRSF1, GSAP, GSDMD, GSE1, GSTA4, GSTM3, GSTP1, GSTZ1, GTF2F2, GTF2H3, GTF2IRD1, GTF3A, GUCY1A2, GXYLT2, H1-3, H2AJ, H3-3B, H4C15, HADHB, HAS2, HAUS4, HDAC9, HDDC2,
HDDC3, HDGFL3, HDLBP, HEBP2, HECTD1, HEPH, HERPUD1, HES6, HES7, HEY1, HHAT, HINT1, HJURP, HMGB1, HMGN1, HMGN5, HNMT, HNRNPA1, HOMER2, HOXA1, HOXA10, HOXA2, HOXA3, HOXA5, HOXB3,
HOXB4, HOXB5, HOXB7, HOXB9, HOXC10, HOXC13, HOXC4, HOXC6, HOXC8, HOXC9, HOXD10, HOXD11, HOXD8, HOXD9, HPCAL1, HR, HRCT1, HRK, HS2ST1, HS3ST1, HS3ST3A1, HS3ST3B1, HS6ST2, HSD17B12, HSD17B4,
HSP90B1, HSPA13, HSPA5, HSPA9, HSPB8, HSPD1, HSPH1, HYOU1, HYPK, IAH1, IARS1, ID1, IDS, IER5L, IFFO2, IFI16, IFI27L1, IFI44, IFI44L, IFRD1, IFT54, IFTAP, IGF2BP2, IGFBP2, IGFBP5,
IGSF3, IL10RB, IL13RA2, IL17RD, IL18, IL1RAP, IL21R, IL31RA, ILDR2, IMPA1, IMPDH1, INPP4B, INSIG1, INSYN2B, INTS15, IPCEF1, IPO7, IQCJ-SCHIP1, IQGAP1, IQGAP2, IRF2BP2, IRX1, IRX3, ITGA4, ITGA6,
ITGB4, ITGB5, ITGB8, ITM2B, ITPK1, ITPR1, JADE1, JAKMIP2, JAKMIP3, JARID2, JHY, JMY, JPH1, JPH4, JPT1, JUN, JUND, KAZN, KCNG1, KCNH8, KCNJ10, KCNK1, KCNMB4, KCNN4, KCTD4,
KDELR2, KDM1B, KDM4A, KDM5B, KDM5D, KDM6B, KDM7A, KHDRBS3, KHK, KIAA1217, KIAA1549, KIAA1958, KIF21A, KIF26B, KIF3C, KIT, KLF13, KLF3, KLF4, KLHL13, KLHL24, KLHL28, KMT2C, KRABD5, KRT8,
KRT81, KTN1, L3MBTL3, LAMA1, LAMA4, LAMA5, LAMP2, LANCL3, LAPTM4B, LARP1B, LARP6, LARS1, LAYN, LCTL, LDB2, LDLRAD3, LDLRAD4, LEF1, LEMD1, LEPROTL1, LFNG, LGALS3, LGALS3BP, LGMN, LGR4,
LHFPL2, LIMCH1, LIMK1, LIMS1, LINGO2, LIPG, LMAN2, LMCD1, LMNB2, LMO4, LNPEP, LOC102724023, LONRF1, LOXL4, LPIN1, LRATD1, LRATD2, LRBA, LRFN4, LRIG3, LRP1B, LRP8, LRPPRC, LRRC49, LRRC75A,
LRRC8B, LRRC8D, LRRCC1, LRRFIP1, LSM14A, LSM5, LTA4H, LTBP1, LTF, LURAP1L, LYN, LYPD1, LYPD6, LYPLA1, LYSET, LYSMD3, LZTS1, MAF, MAGEA11, MAGEA12, MAGEA2, MAGEA3, MAGEA6, MAGEF1, MAN2A1,
MANBA, MAP1B, MAP1LC3B, MAP3K13, MAP3K4, MAP9, MAPK6, MAPT, MARCKS, MARCKSL1, MARK1, MARK3, MARS1, MAST4, MAT2B, MCAM, MCC, MCOLN2, MDH2, MDK, MED12, MED12L, MEF2C, MEGF8, MEGF9,
METAP1, METAP2, METRNL, METTL15, MEX3A, MFHAS1, MFSD2A, MGP, MGST1, MGST2, MIB1, MICALL2, MID1IP1, MIMS2, MINAR1, MIOS, MIS18BP1, MKNK2, MKRN1, MLLT11, MMP14, MMP16, MMP2, MOCOS, MOXD1,
MPP3, MPZ, MRC2, MRGBP, MRNIP, MRPL1, MRPL19, MRPL32, MRPL33, MRPL35, MRPL45, MRPL52, MRPL58, MRPS18C, MRPS30, MSI2, MSRA, MSRB2, MSX2, MTA1, MTAP, MTCH2, MTDH, MTFR1, MTHFD1L,
MTHFD2, MTHFD2L, MTIF2, MTMR10, MTX3, MUC15, MXD1, MYC, MYEF2, MYNN, MYORG, N4BP2L2, NAA38, NACA, NACAD, NADK2, NAP1L1, NAP1L2, NAT14, NBAS, NBDY, NBEA, NCAM1, NCBP2, NCOR1,
NCOR2, NDFIP1, NDRG1, NDRG4, NDUFA1, NDUFA10, NDUFAB1, NDUFAF2, NDUFB4, NDUFB5, NDUFB9, NDUFS3, NEBL, NEDD4, NEDD9, NEFL, NES, NF2, NFATC1, NFE2L1, NFE2L3, NGRN, NHSL1, NIBAN1, NIPSNAP1,
NIPSNAP2, NLGN1, NLGN4X, NLN, NME2, NMU, NOAZFP, NOC2L, NOL4L, NOMO1, NOP10, NOP53, NOVA2, NPAS3, NPC2, NR1H4, NR2E1, NR2F1, NR3C1, NRAS, NRBF2, NRCAM, NRDE2, NRG1, NRIP1,
NRP2, NSA2, NSMAF, NT5C3A, NT5DC3, NTAQ1, NTM, NTNG2, NUAK1, NUDCD2, NUDT1, NUDT4, NUDT4B, NUP160, NXN, NXPE3, OAF, OCIAD1, OCIAD2, ODF2L, OFD1, OGFRL1, OGT, ONECUT2, OPHN1,
OPLAH, OSBPL10, OSBPL3, OSBPL5, OSBPL6, OSCAR, OSGIN2, OSTC, OSTM1, OXR1, P2RX7, P3H4, P4HA2, P4HB, PAFAH1B1, PAIP1, PAIP2, PANK3, PAPOLA, PAPPA, PAPPA2, PAPSS1, PAQR3, PAXBP1, PBX1,
PCDH1, PCDH10, PCDH17, PCDH20, PCK1, PCK2, PCNP, PCNX1, PCYOX1, PCYT1A, PDCD2, PDE1C, PDE4B, PDE8A, PDGFA, PDGFC, PDGFD, PDGFRA, PDHA1, PDHX, PDIA3, PDIA4, PDIA6, PDLIM4, PDS5B,
PDZRN3, PEBP1, PEG10, PEX16, PEX6, PFDN2, PFN2, PGGHG, PGK1, PGM2L1, PGPEP1, PGRMC1, PHC3, PHEX, PHF14, PHF21A, PHF21B, PHGDH, PHKA1, PHLDA1, PHYH, PHYHIPL, PID1, PIGY, PIK3CA,
PIK3R1, PIM3, PIP4P2, PIPOX, PITPNA, PITRM1, PJA2, PKIB, PKN2, PLAAT1, PLAGL1, PLAT, PLB1, PLCD3, PLCH1, PLCXD1, PLD4, PLEKHA7, PLEKHB1, PLEKHF1, PLEKHG1, PLEKHH2, PLP1, PLPBP, PLPP6,
PLPPR4, PLSCR1, PLXNA4, PMAIP1, PMEPA1, PMS2, PNRC1, POC1B, PODXL, POLR1D, POLR2H, POLR2I, POLR3G, POPDC1, POPDC3, POU3F2, POU3F4, PPA2, PPARGC1A, PPFIA2, PPIB, PPID, PPP1CB, PPP1CC, PPP1R14C,
PPP1R2, PPP1R21, PPP1R9A, PPP2R2B, PPP2R5C, PPP2R5E, PPP3CA, PPP4R3B, PPTC7, PRDM1, PRDM16, PRDX1, PRDX5, PRKAB2, PRKAR2B, PRKCI, PRKD1, PRMT3, PRNP, PRPF38B, PRPS2, PRPSAP2, PRR5L, PRSS12, PRSS35,
PSAT1, PSD2, PSD3, PSMA4, PSMB6, PSMC3, PSMD2, PSME1, PSPH, PSRC1, PTCH1, PTGES3, PTHLH, PTN, PTPDC1, PTPMT1, PTPN12, PTPRD, PTPRF, PTPRH, PTPRJ, PTPRN2, PTPRZ1, PTX3, PUM2,
PUM3, PXK, PXMP2, PYGB, PYGL, PYURF, QKI, R3HDM2, RAB10, RAB11A, RAB31, RAB39B, RAB3IP, RABGGTB, RACK1, RADIL, RALA, RAPGEF5, RARB, RASGEF1A, RB1CC1, RBAK-RBAKDN, RBIS, RBM15, RBM44,
RBMY1J, RCAN1, RCAN2, RCAN3, RCC2, RCHY1, RCN1, RDH10, RDH11, RDH13, REEP5, REPS1, RETSAT, RFC3, RFX3, RGMA, RGS14, RGS16, RHOBTB2, RHOJ, RHOQ, RIPOR2, RMND5A, RNASET2, RNF103-CHMP3,
RNF114, RNF130, RNF139, RNF14, RNF144A, RNF145, RNF187, RNF216, RNF217, RNF24, RNF44, ROBO1, RORB, RP9, RPAIN, RPF1, RPL10A, RPL11, RPL12, RPL13A, RPL14, RPL15, RPL18A, RPL19, RPL21,
RPL22, RPL23A, RPL26, RPL27, RPL28, RPL30, RPL31, RPL32, RPL34, RPL35A, RPL36, RPL37, RPL37A, RPL38, RPL39, RPL4, RPL41, RPL5, RPL6, RPL7, RPL8, RPL9, RPLP0, RPLP1, RPLP2,
RPS10, RPS10-NUDT3, RPS11, RPS12, RPS13, RPS15A, RPS16, RPS17, RPS18, RPS19, RPS2, RPS20, RPS21, RPS23, RPS25, RPS27, RPS27A, RPS28, RPS29, RPS3A, RPS4Y1, RPS5, RPS6, RPS7, RPS8,
RPS9, RPSA, RRM2B, RSL1D1, RSL24D1, RSPH10B2, RSRC2, RTN3, RTN4, RUNX1T1, RWDD3, S100A11, S100A6, S100B, S100Z, SALL1, SALL3, SAMD5, SAMD9, SARAF, SARS1, SASH1, SAT2, SBNO1, SCAMP1,
SCAPER, SCARB1, SCD, SCG2, SCN9A, SCRG1, SCRN1, SCYL2, SDC1, SDC3, SDK1, SDR39U1, SEC11A, SEC23A, SEC61G, SEC62, SEC63, SECISBP2, SECISBP2L, SEH1L, SEL1L, SEL1L3, SELENBP1, SELENOF, SEMA3A,
SEMA3B, SEMA3C, SEMA6B, SEPHS2, SEPTIN2, SERF2, SERINC5, SERP1, SERPINA5, SERPINE1, SERPINE2, SESN2, SESN3, SFMBT2, SFRP1, SFRP4, SFT2D3, SFTPA2, SH3BGRL, SH3BP5, SH3GL3, SH3KBP1, SH3PXD2B, SHC4, SHMT2,
SHROOM3, SHROOM4, SHTN1, SINHCAF, SIPA1L2, SIRT5, SKAP2, SKIC8, SKIL, SLC11A2, SLC16A1, SLC16A4, SLC1A3, SLC25A15, SLC25A36, SLC25A37, SLC25A5, SLC25A6, SLC2A1, SLC30A3, SLC31A1, SLC35D2, SLC35F1, SLC35F2, SLC38A1,
SLC38A3, SLC39A11, SLC3A2, SLC44A1, SLC48A1, SLC4A3, SLC4A7, SLC66A3, SLC6A8, SLC7A1, SLC7A11, SLC7A2, SLCO1B3, SLCO3A1, SLCO5A1, SLFN5, SLIRP, SLIT2, SLITRK6, SLTM, SLX9, SMAD1, SMAGP, SMARCA5, SMC6,
SMIM11, SMIM15, SMIM20, SMIM26, SMKR1, SMOX, SNAPC1, SNAPC3, SNRPA1, SNRPD2, SNX10, SNX13, SNX18, SNX24, SNX5, SNX8, SOBP, SOCS2, SOCS4, SOD1, SORBS1, SORD, SORL1, SOSTDC1, SOX11,
SOX13, SOX18, SOX2, SOX21, SOX3, SOX4, SOX5, SOX9, SPATA6, SPECC1, SPG11, SPIRE1, SPOCK1, SPTSSA, SREBF1, SRGAP2B, SRI, SRP72, SRPX, SRXN1, SSBP2, SSR3, SSX2IP, ST3GAL1, STC1,
STK17A, STK25, STK32A, STK33, STK38L, STON1, STON1-GTF2A1L, STON2, STOX2, STRA6, STRBP, STRN3, STX16, STX3, SUCO, SULF1, SULF2, SULT1A1, SUN1, SVIL, SYBU, SYNE2, SYT1, SYT12, SYTL3,
SYTL5, TAF1D, TAF2, TAF7, TAF9B, TANC2, TAPT1, TATDN1, TAX1BP1, TBC1D16, TBCA, TBL1XR1, TBX15, TCEA1, TCF12, TCF7L2, TCFL5, TCN2, TENM1, TENM2, TENM3, TET1, TGFA, TGIF1, THG1L,
THRB, TIAM1, TIMM9, TIMP3, TJP1, TLE1, TLE3, TLN2, TM2D3, TM7SF2, TMCC1, TMCC3, TMED10, TMED3, TMED4, TMEM106B, TMEM154, TMEM161B, TMEM167A, TMEM169, TMEM200B, TMEM200C, TMEM225B, TMEM244, TMEM256,
TMEM37, TMEM62, TMEM64, TMEM79, TMEM87A, TMEM87B, TMLHE, TMPRSS15, TMSB4X, TMTC1, TMTC2, TMX1, TNFRSF10A, TNFRSF19, TNFSF12, TNIK, TNKS, TNNC1, TNNT1, TNRC18, TOMM20, TOMM7, TOP1MT, TOP2B, TOX2,
TOX3, TP53BP1, TPCN2, TPD52, TPT1, TRAPPC13, TRAPPC9, TRIB1, TRIB3, TRIM2, TRIM24, TRIM25, TRIM36, TRIM38, TRIM4, TRIM9, TRNP1, TRPS1, TSC2, TSC22D1, TSPAN13, TSPAN17, TSPAN3, TSTD1, TTC14,
TTC17, TTC19, TTC3, TTC39B, TTLL4, TTYH3, TUBA1A, TUBB2A, TUBB2B, TUBB3, TUBE1, TUFM, TULP4, TWF2, TXNDC15, TXNDC5, TXNIP, UBA2, UBA52, UBE2D2, UBE2D3, UBE2G1, UBE2R2, UBL3, UBR1,
UBTD2, UBXN7, UCHL1, UFM1, UGT8, UIMC1, UNC5B, UNC5C, UPP1, UPRT, UQCC6, UQCRB, UQCRC2, UQCRFS1, UQCRH, UQCRQ, URI1, USO1, USP13, USP18, USP21, USP25, USP3, USP42, USP46,
USP8, USP9Y, UST, UTY, VAMP4, VAT1L, VCAN, VDAC1, VEGFA, VGLL4, VIM, VIRMA, VLDLR, VMP1, VPS13C, VPS13D, VPS41, VPS8, VSIG2, VSNL1, VWDE, WARS1, WDR41, WDR6, WIPI1,
WNT5A, WNT6, WSCD1, WT1, WWTR1, XK, XPOT, XRCC5, XXYLT1, YBX1, YES1, YIPF6, YRDC, YWHAG, YWHAQ, YWHAZ, YY1, ZBTB10, ZBTB20, ZC3H8, ZCCHC7, ZCCHC9, ZDHHC4, ZEB1, ZFAND1,
ZFAND6, ZFP36L1, ZFY, ZFYVE16, ZFYVE28, ZKSCAN2, ZMAT3, ZMYM2, ZNF14, ZNF146, ZNF222, ZNF226, ZNF25, ZNF316, ZNF362, ZNF365, ZNF419, ZNF470-DT, ZNF516, ZNF532, ZNF558, ZNF585A, ZNF592, ZNF608, ZNF664,
ZNF697, ZNF703, ZNF706, ZNF766, ZNF772, ZNF853, ZRSR2, ZSCAN29, ZSWIM6, ZSWIM7

Down-regulated or lower (1473):
ABCC4 ABCF1 ABCG2 ABHD13 ABT1 ACAA2 ACAD9 ACO1 ACOT9 ACTA2 ACTG2 ACTN1 ACTR1A ACTR2 ACTR3 ACTRT3 ADAM12 ADAMTS1 ADAMTS18 ADAMTS2 ADAMTS5 ADAT3 ADGRL4 ADM ADNP
ADORA2A ADPRHL1 ADRB1 ADRB2 AEBP1 AFAP1L1 AFF3 AGFG2 AGMAT AHNAK AHR AHRR AJUBA AK1 AK4 AKAP12 ALCAM ALDH1B1 ALDH5A1 ALG10B ALG11 ALG8 ALX4 AMOTL1 AMOTL2
AMPD3 AMPH ANAPC7 ANK1 ANKRD1 ANKRD10 ANKRD18A ANKRD18B ANKRD30B ANKRD33B ANKRD37 ANKRD52 ANLN ANOS1 ANXA6 AOPEP AP3M1 AP5B1 AP5S1 APBB1 APCDD1L APEX2 APOBEC3A_B APOBEC3B APOL6
ARFRP1 ARGLU1 ARHGAP18 ARHGAP23 ARHGAP24 ARHGAP29 ARHGAP6 ARHGEF17 ARHGEF18 ARHGEF19 ARHGEF28 ARHGEF7 ARHGEF9 ARID5B ARL10 ARL3 ARL4D ARMC9 ARMCX1 ARMCX2 ARMCX3 ARPC2 ARPC4-TTLL3 ARPC5 ARPIN-AP3S2
ARRB1 ARSA ARSI ARSJ ASDURF ASPH ASPM ASRGL1 ASXL1 ATAD2 ATAD5 ATOH8 ATP11A ATP2A2 ATP5MC1 ATP5MG ATP6V0C ATP6V1E1 ATP8B1 ATRNL1 ATXN10 AXL BAG2 BAG3 BAHCC1
BAIAP2L1 BAIAP3 BARD1 BASP1 BBX BCAR1 BCL2L1 BCL6 BCL9L BCR BDNF BEX3 BGN BICC1 BICD2 BIRC3 BLCAP BMS1 BNIP3 BNIP3L BOD1L1 BOLA1 BRCA1 BRD3 BRIP1
BRPF3 BUB3 BZW1 C11orf87 C12orf75 C18orf54 C19orf25 C19orf38 C19orf47 C1D C1GALT1C1 C1orf35 C1R C1S C3orf52 C6orf132 CA12 CABLES1 CACNA1C CACYBP CALD1 CAP1 CAPN2 CAPZB CARD10
CASP2 CASP8AP2 CAV1 CAV2 CAVIN1 CAVIN3 CBX5 CBX6 CCAR2 CCBE1 CCDC117 CCDC148 CCDC152 CCDC186 CCDC190 CCDC80 CCL2 CCN2 CCND3 CCNF CCNYL1 CCT5 CD2BP2 CD59 CD63
CD82 CDC25A CDC25B CDC45 CDC5L CDC6 CDCA3 CDH6 CDH8 CDIP1 CDK1 CDK5RAP2 CDKN2A CDKN2B CDKN2C CDPF1 CDT1 CEMIP CENPB CENPI CENPK CENPM CENPN CENPP CENPT
CENPV CEP15 CEP162 CEP250 CEP55 CEP78 CFAP184 CFH CFLAR CGAS CHAF1A CHAMP1 CHCHD10 CHFR CHML CHMP1A CHMP4B CHRAC1 CHRDL1 CHRM2 CIMAP1B CIMIP2A CIP2A CISD1 CISD3
CITED2 CITED4 CKAP2 CKAP2L CLDN1 CLDN11 CLMP CLN5 CLSPN CLTC CMC2 CNKSR3 CNN1 CNN2 CNTN6 COG2 COL1A1 COL1A2 COL4A1 COL4A2 COL5A1 COL5A2 COL6A3 COMMD6 COPRS
COPZ2 CORO1C COX15 COX20 CPA4 CPE CPEB2 CPNE7 CPNE8 CPZ CREB1 CREBZF CRIM1 CRKL CRY1 CRYBG2 CRYBG3 CSE1L CSGALNACT1 CSPG4 CSTF2T CTDSPL CTIF CTNNAL1 CTNND1
CTPS1 CTR9 CTRB1 CTSC CTSF CTSV CUEDC1 CUL4A CUL4B CUTA CXCL12 CYB5A CYB5B CYB5R3 CYLD CYP1B1 CYP51A1 DAAM2 DAB2 DAPK1 DBNDD2 DCN DDA1 DDI2 DDR2
DDTL DDX17 DDX19A DDX19B DDX3X DDX5 DDX52 DEK DENND1A DENND2B DENND2D DENND3 DGAT2 DGCR8 DGKE DGKI DHFR DHX34 DIAPH2 DIAPH3 DIDO1 DIS3 DKK1 DKK3 DLC1
DNAJA1 DNAJB12 DNAJC13 DNAJC17 DNAJC5 DNAJC6 DNAJC9 DNM1L DNMT1 DOCK5 DOK1 DPEP3 DPF1 DPF2 DPP9 DSC3 DSG2 DSN1 DSPP DSTN DTL DTX3 DUSP4 DYNLRB1 DZIP1
E2F1 EBF1 ECHDC2 EDN1 EDNRA EEF2KMT EFEMP2 EFNB2 EFS EGFR EGR1 EHD1 EHD2 EHD3 EIF1AD EIF2B3 EIF2S2 EIF3A EIF3F EIF4EBP2 EIF6 EMB EMG1 EMP2 ENAH
ENO2 ENTPD1 EPAS1 EPB41 EPB41L4B EPG5 EPHA5 EPM2AIP1 EPOP EPS8 EPS8L2 EPSTI1 ERCC5 ERCC6 ERCC6L2 ERGIC2 ESS2 EVC EWSR1 EXOC3 EXOSC2 EXT1 FABP5 FADD FADS2
FAF1 FAHD1 FAM107B FAM111A FAM111B FAM114A1 FAM181B FAM204A FAM217B FAM241A FAM24B FAM32A FAM53A FAM86B2 FANCB FANCI FAR2 FASN FBLIM1 FBLN1 FBLN2 FBLN7 FBN2 FBXL3 FBXL7
FBXO4 FBXO9 FDX2 FEM1C FEN1 FERRY3 FGD4 FGF1 FGF14 FHL2 FIGNL1 FILIP1L FKBP4 FKBP5 FLII FLNC FMN2 FN1 FNBP1 FOSL1 FOXC2 FOXD1 FOXL1 FOXL2 FOXP2
FOXP3 FOXRED2 FRMD4A FRMD6 FRMD8 FRYL FST FSTL1 FTSJ3 FUBP1 FUNDC2 FUOM FUS FZD2 GABPB2 GAL3ST3 GALNT1 GALNT2 GALNT3 GAMT GAREM1 GAS1 GAS6 GATC GBE1
GBP1 GDF6 GEMIN8 GGA2 GGCX GINS1 GINS2 GJA1 GK5 GLE1 GLI2 GLIPR1 GLIS1 GLTP GM2A GMNN GNA11 GNG11 GNG12 GNL1 GOLGA8A GPANK1 GPR176 GPR180 GPR183
GPRC5A GPX7 GREM1 GRIK5 GRIN2A GRIPAP1 GRK5 GRPEL1 GTF2F1 GTF2H5 GTF3C4 GTPBP8 GTSE1 H3-3B H3C7 HABP4 HAGH HAUS1 HBEGF HCCS HDGF HECW2 HEG1 HELLS HENMT1
HERC2 HERC4 HEY2 HEYL HGSNAT HHEX HHIP HIF1AN HIRIP3 HLA-A HLA-B HLA-C HMGA2 HMGN2 HMX2 HNRNPA3 HNRNPF HNRNPH2 HNRNPR HNRNPU HPS1 HRAS HSBP1 HSPA1A HSPA8
HTATIP2 HTR1B HTRA2 HYI ICAM1 ID3 IDH2 IER3IP1 IER5 IFFO1 IFIT3 IFITM2 IFITM3 IFT56 IGF2BP1 IGFBP1 IGFBP3 IGFBP4 IGFBPL1 IL13RA1 IL17RA IL18BP IL4R INA ING1
INHBA INPP5F INTS6 IPO5 IPO9 IRAG1 IRAG2 IRF1 IRS2 IRX2 IRX5 ISG20L2 ITFG2 ITGA1 ITGA11 ITGA5 ITGB3BP ITGBL1 ITM2C ITPKB ITPR2 IVD JAG1 JAK2 JMJD4
JPH2 JPT2 JRK KALRN KANK2 KATNAL2 KCNH8 KCNK6 KCTD10 KCTD12 KCTD16 KCTD20 KDM4B KDM5A KHSRP KIAA1586 KIF11 KIF16B KIF20B KIF3B KIF4A KIFBP KIFC1 KIFC3 KITLG
KLF12 KLF2 KLHL23 KLHL35 KLHL4 KLHL42 KLHL5 KMT5B KNL1 KNSTRN KPNA1 KPNB1 KRT17 KRT32 L3MBTL2 LACC1 LACTB LAMB3 LAMC1 LAMP1 LARP4 LASP1 LCOR LDHA LDLR
LDLRAD2 LDLRAP1 LHX2 LHX4 LIG4 LIMA1 LIMD2 LIMS2 LMNA LMO7 LMOD1 LNPK LOC102724560 LOXL2 LOXL3 LPAR1 LRIF1 LRRC34 LRRC58 LRRC59 LSM3 LUC7L3 LUZP1 LY6E LY6K
LYRM2 MACF1 MAGED1 MANEAL MANF MANSC1 MAP1LC3A MAP2K3 MAP2K7 MAP3K20 MAP3K3 MAP7D3 MAPK1 MAPRE1 MAPRE2 MARCHF4 MARCHF6 MATCAP1 MAVS MBD1 MBNL1 MCL1 MCM10 MCM3 MCM4
MCM5 MCM6 MCM8 MDC1 MDFIC MDGA1 MED14 MED21 MED22 MEDAG MEGF6 MEIOB METAP1 METTL21A METTL5 MFAP2 MGA MGARP MGLL MGME1 MGMT MICAL2 MICU1 MICU3 MID2
MIURF MKI67 MLPH MLXIPL MMGT1 MNMIP1 MNS1 MOCS1 MOGAT1 MOK MON1B MORC4 MORF4L1 MORF4L2 MPG MPP7 MRE11 MRFAP1L1 MRGPRF MRPL14 MRPL17 MRPL20 MRPL51 MRTO4 MSANTD3
MSH6 MSL3 MSL3B MSRB3 MT1E MTARC2 MTCH1 MTMR1 MXRA8 MYADM MYCBP2 MYL6 MYL9 MYO19 MYO1B MYOCD MYOF MYPN MZT1 NABP1 NAGK NAGPA NALF1 NANOS1 NAP1L4
NAV1 NBPF14 NCAPD2 NCAPG NCAPH NCAPH2 NCOA5 NCOA7 NCS1 NDUFA6 NDUFA9 NDUFB11 NEDD1 NEDD4L NEFH NEK2 NELFE NETO2 NEXN NF1 NFATC2IP NFATC4 NFKBIA NHSL2 NID2
NINL NKX2-6 NKX3-1 NLRP1 NLRP10 NMNAT2 NMRAL1 NMT2 NOL12 NONO NOP56 NOP58 NOTCH3 NOVA1 NPAS4 NPAT NPEPPS NPLOC4 NPRL3 NPTX1 NPTX2 NR2F2 NREP NRIP3 NRXN3
NSD1 NSDHL NSFL1C NSUN2 NSUN5 NT5C2 NTMT1 NUDC NUDT11 NUDT17 NUF2 NUMA1 NUP50 NUP93 NUP98 NUSAP1 NXPH3 OBI1 ODF2 OGFOD1 OPTN OR2AG2 OTUD5 OTULIN P3H2
P4HA1 PA2G4 PAGR1 PALM2AKAP2 PANK2 PAOX PAPSS2 PAQR4 PARP8 PARVA PARVB PAWR PAX3 PAX6 PBDC1 PBRM1 PCBD1 PCDH7 PCDHB16 PCDHGA5 PCGF5 PCID2 PCNA PCSK7 PDAP1
PDCD4 PDE3A PDE4DIP PDGFB PDGFRB PDK2 PDLIM1 PDLIM5 PDPK1 PDRG1 PDZD11 PER3 PERP PET100 PEX3 PGAM4 PGAP1 PGAP4 PGP PGR PHACTR2 PHF11 PHF13 PHF19 PHIP
PHLDA2 PHLDA3 PHLDB2 PHRF1 PI4K2A PIAS2 PIBF1 PICALM PIEZO2 PIGL PIK3C2A PIK3C3 PINK1 PITPNB PKD1L1 PKNOX1 PKP4 PLAAT3 PLAC8 PLCB4 PLEK2 PLEKHA5 PLEKHG4 PLIN2 PLK2
PLOD2 PLP2 PLPP3 PLS3 PLXNB2 PNPLA2 PNPLA4 POC1A POGLUT3 POLA1 POLA2 POLD3 POLDIP2 POLH POLR1B POLR2F POLR2J POLR2L POP5 POU2F2 POU4F1 PPIC PPIF PPM1F PPM1H
PPME1 PPP1R12A PPP1R12B PPP1R3D PPP1R3G PPP2R1B PPP2R3C PPP3CA PPP3CB PPP4R1 PQBP1 PRC1 PRDM11 PRDM8 PRKAA1 PRKAA2 PRMT7 PROB1 PRPF38A PRPF4 PRPS1L1 PRRC2B PRRX1 PRSS23 PRXL2A
PSCA PSMB9 PSMD1 PSMD12 PSME3 PTBP3 PTEN PTER PTGER4 PTGES2 PTGFR PTGR1 PTP4A2 PTPMT1 PTPN1 PTPN13 PTPN14 PTPN3 PTPRM PTPRQ PUDP PXDN PXMP4 PYROXD1 QNG1
QPCT QSOX1 RAB11FIP1 RAB14 RAB30 RAB33B RAB3B RAB42 RAB43 RAB5B RAB7A RAB8A RAB9B RABIF RABL6 RAD18 RAD23B RAD51 RAD51AP1 RAD51D RALGPS2 RALY RANBP1 RANBP17 RANGAP1
RASA3 RASEF RASSF6 RBBP7 RBFA RBFOX2 RBL1 RBM12 RBM14-RBM4 RBM15 RBM26 RBM3 RBP7 RBX1 RCAN2 RCCD1 REEP3 RELN RFLNB RFTN1 RFWD3 RGPD1 RGS4 RGS5 RHBDD1
RHBDL3 RIBC2 RIN1 RIN2 RIPK4 RMI1 RMI2 RNASEH2B RNASEH2C RNF141 RNF144B RNF152 RNF212 RPP25 RPP30 RPS26 RPS27L RPS6KA2 RPUSD3 RRAS2 RRBP1 RRM1 RRM2 RRP15 RRP7A
RSU1 RTF2 RTL10 RTL8B RUNDC1 RXRA S100A3 S100A9 SAFB2 SAMD12 SARDH SAYSD1 SCAF11 SCARF2 SCN2A SCN3A SCN8A SDC2 SDCCAG8 SDHA SEC14L3 SECTM1 SEMA3D SEMA5A SEPTIN10
SEPTIN5 SERHL2 SERINC2 SERINC3 SERPINH1 SF3B3 SFMBT1 SFPQ SFXN2 SGK1 SGO2 SGSH SH2B3 SH3BGRL3 SHCBP1 SHISA4 SHISAL1 SIX1 SIX2 SKA1 SKA2 SLA2 SLBP SLC16A3 SLC16A7
SLC1A4 SLC26A2 SLC28A3 SLC2A13 SLC35A2 SLC35B4 SLC38A2 SLC39A5 SLC40A1 SLC43A3 SLC4A4 SLC66A2 SLC7A14 SLC7A6 SLC8A1 SLC9A7 SLC9D1 SLCO1B1 SLK SLX4IP SMAD2 SMAD3 SMARCB1 SMC1A SMC3
SMIM10 SMIM12 SMIM14 SMIM44 SMPD1 SMTN SNAI1 SNAI2 SNAP29 SNIP1 SNRNP25 SNRNP48 SNRPD2 SNRPD3 SNTB2 SNU13 SNX33 SOAT2 SORBS3 SOWAHC SP100 SP8 SPC24 SPC25 SPECC1L
SPNS1 SPOCD1 SPOP SPRYD3 SPRYD4 SPTLC3 SRGN SRP14 SRPK1 SRPX2 SRRT SRSF1 SRSF10 SRSF2 SRSF3 SRSF6 SSB SSH1 ST13 ST3GAL2 STAT1 STAT6 STC2 STK17B STK24
STK38 STMN1 STOM STS STX18 STXBP1 SUGT1 SUN2 SUPT4H1 SURF4 SURF6 SUSD1 SUZ12 SVEP1 SWAP70 SYAP1 SYCE1L SYCP2 SYDE1 SYNC SYNE3 SYNJ2 SYS1 SYT10 SYT15B
SYTL4 SZRD1 TACC2 TAF11 TAF7L TAGLN TAGLN2 TBC1D2 TBC1D4 TBL1X TBX18 TBXA2R TCAF1 TCAF2 TCEAL1 TCEAL4 TCEAL6 TCEAL8 TCEAL9 TCF19 TDRD12 TDRP TEAD1 TEC TEDC1
TEDC2 TES TEX15 TEX30 TFDP1 TFIP11 TFPI TFPI2 TGFB1I1 TGFB2 TGFBR3 THAP3 THAP7 THBS1 THOP1 TIMM13 TIMM8A TIMM8B TIMP1 TJP2 TK2 TLE4 TLN1 TLR4 TLX2
TM4SF1 TM9SF2 TMEFF2 TMEM108 TMEM109 TMEM14B TMEM156 TMEM168 TMEM18 TMEM217 TMEM237 TMEM245 TMEM258 TMEM35A TMEM47 TMEM97 TMPO TNFAIP1 TNFAIP3 TNFRSF10D TNFRSF1A TNIP1 TNPO2 TOMM22 TOMM70
TOP2A TOP3A TOPBP1 TPCN1 TPD52L2 TPI1 TPM1 TPM2 TPM3 TPM4 TPP2 TPRG1L TPX2 TRA2A TRABD2A TRAF1 TRAM2 TRAPPC2L TRAPPC4 TRERF1 TRHDE TRIM56 TRIM58 TRIO TRIOBP
TRIP12 TRMO TRMT2A TRMT6 TRNAU1AP TRPC4 TRPC6 TSHZ3 TSPAN2 TSR2 TTF1 TTPAL TTR TUBB TUBB4B TUBB6 TUBGCP2 TUBGCP3 TUSC1 TWIST1 TWIST2 TXN2 TXNL4A UBA1 UBAP2L
UBASH3B UBE2J2 UBE2L3 UBE2T UBE2V1 UBE2Z UBE3A UBTF UBXN11 UCHL3 UFD1 UGCG UGDH UGP2 ULBP1 UMPS UNKL UPF3A UQCC3 URM1 USP11 USP47 USP49 USP9X UTP6
UXT VAPB VASN VCAM1 VCL VGLL3 VIL1 VMA22 VPS35 VPS36 VPS4B VPS72 VRK2 VSIR WASF2 WASHC2A WBP11 WDR1 WDR13 WDR77 WNK1 WNK3 WTAP WWP1 XKR5
XRCC2 XRCC6 XYLT1 YAP1 YWHAB YWHAH ZBED11 ZBTB18 ZBTB38 ZBTB47 ZC3H18 ZC3H7B ZC3HAV1 ZC4H2 ZCWPW1 ZDHHC3 ZDHHC7 ZEB2 ZFAND4 ZFHX4 ZFX ZHX3 ZIC1 ZIC4 ZMAT1
ZMIZ1 ZNF207 ZNF215 ZNF280B ZNF281 ZNF3 ZNF331 ZNF33A ZNF33B ZNF346 ZNF347 ZNF37A ZNF469 ZNF488 ZNF518B ZNF541 ZNF695 ZNF717 ZNF747 ZNF785 ZNFX1 ZWINT ZYG11A

Gene list: GSE102505 6 V 0 TUNICAMYCIN HUMAN
Study: GSE102505
